Organism: Homo sapiens
Source: Enrichr library RNAseq Automatic GEO Signatures Human
Set type: genes differentially expressed between conditions of a GEO RNA-seq study

Up-regulated or higher (250):
RPL11, PEG10, AC012314.2, WARS1, TPSD1, RPL36, RPL35, SEPTIN6, RPL4, PMAIP1, RPL41, SLC25A6, RPL21, PHGDH, RPL29, MT1X, NAP1L1, MRC2, RPL36A, CCNB1IP1, NBEAL1, TPT1, LAPTM5, PLK2, SERF2,
SSR4, RPL28, EEF1A1P12, RPL23A, DPP4, IDH2, MT1E, RPL39, RPS2, RPL6, RPL18, PTMA, ACTB, HAPLN3, PABPC1, EEF1G, RPS24, LRRC75A, HLA-B, MSN, OAZ1, MAP1LC3B, CKB, CKS1B, RPL10A,
RPL23AP42, EIF3H, TXNIP, ASAH1, H2BC21, UQCRH, RPS20, ASS1, GABARAP, DIPK2A, HLA-C, HMGA1, PHB2, TMBIM6, KRT8, RPL7P9, NUCB1, RPS23, GDI1, IGFBP2, ABHD14B, H1-10, TPSB2, SERPINE2, AC012314.5,
PSAP, FKBP1A, SEC11A, GNAS, SPINT2, EEF1A1P9, ATP5F1E, RPLP0, RPL23, RPL22, RPS15A, RPL10, FXYD5, TAPBP, SAT1, CD4, CD74, IER3, EIF3F, DZIP1, TOMM7, RPS9, RPSA, SH3KBP1, EPB41L2,
GADD45B, EEF1A1, RPS16, RPS28, TPP1, MFGE8, MEX3B, PSAT1, TNFRSF10B, SLC7A11, RPS3, ANKRD19P, IER2, RPL13, NID1, RPL37, B2M, SHMT2, VAT1, CDKN2A, ADGRG3, EFHD1, IFITM1, TMSB4X, COX4I1,
HINT1, GSTP1, COL6A1, RPS4X, ID2, AC012314.3, ATP5MC2, BRK1, LTA4H, RPS4XP22, RPL7, RPL3, RPS18, EDEM1, EEF1A2, RPL19, RPS11, HLA-A, KDELR1, NACA, RP11-159J3.1, EIF3L, IER5L, RPL35A, NME2,
RPS25, RPS10, RPL30, NOP53, AC012314.4, HLA-DQA1, PRKCSH, RPS15, RPS27, QARS, RPL13A, MTHFD2, RPL18A, HLA-DQB1, CDKN1A, RPS17, RPL38, MIF, RTN3, RPS2P5, RPS14, AC016739.2, RPL7A, MT2A, RPS13,
EEF1B2, BACC1, HLA-DRB1, BNIP3L, SH3BGRL, CCNI, FTH1, RPL27A, RPLP1, FHL1, ATP6V0C, HNRNPA1, CTSB, RPL12, RPL32, LETMD1, JUNB, ATP5MG, SREBF2, RPLP2, SLC9A7, RPL36A-HNRNPH2, RACK1, RPL34, FOS,
PPDPF, RPL8, RPL14, GFRA1, BTF3, RPL26, UQCRB, SNHG32, HEXA, BEX3, GAPDH, RPS21, IL2RG, RPS8, RPS26, RPL37A, GIPC3, YBX1, RPS5, ADAM9, ZMAT3, AC012314.6, EIF1, RPS27A, TPSAB1,
TUBB2A, COX7C, TMSB10, LAPTM4B, RPS12, PPIA, ZFP36, COX6C, RPL17, RPL15, HLA-E, RPS19, EEF1D, RPS6, RPL31, UBA52, HLA-DRA, RPS7, FTL, TNFRSF10D, FAU, AC012314.1, AP000769.1, CRTAP, RPL5

Down-regulated or lower (250):
ABCF1, AHCTF1, AKNA, ALAS1, ALDH1B1, ANKRD40, ARCN1, ARHGAP11A, ARHGEF2, ASXL2, AURKA, BAZ1A, BCL11A, BCORL1, BFAR, BRIX1, BRPF1, C11orf24, CBFA2T3, CBLL1, CCDC86, CCM2, CCNB1, CD69, CDC25A,
CDCA2, CDR2, CEBPZ, CENPB, CHD1, CHD8, CHMP7, CHORDC1, CHTF8, CLPX, COA4, COA7, CREB1, CRK, CSK, CSTF1, CUL1, CXXC5, DCUN1D5, DDX56, DHX16, DHX30, DHX36, DNAJB1, DNTTIP2,
EIF5, ELF4, ETS2, EXOSC2, FAF2, FAM78A, FARSA, FASTKD4, FTSJ3, GCNT1, GEMIN5, GFI1, GIT2, GNA15, GNL2, GNL3, GPATCH4, GRPEL1, GSE1, GTF3C2, GTF3C4, HCCS, HSH2D, ICAM1, IFI16,
IKZF1, IKZF2, IL16, IMP3, IMP4, INTS13, INTS14, IP6K1, IRF2BP2, ISG20L2, ITGA5, ITPRIPL1, IWS1, JPH1, KDM2A, KDM2B, KDM4A, KEAP1, KPNA2, LARP4B, LCP2, LTV1, LYAR, LYL1, MAK16,
MAP7D3, MBP, MCMBP, MEF2C, MFAP1, MGAT2, MIDEAS, MIEF1, MLX, MOB3A, MRPL15, MRTO4, MYB, MYC, NACC1, NCAPH, NCOA5, NET1, NFE2L2, NFRKB, NFX1, NGLY1, NIFK, NIP7, NMT1,
NOL11, NOL8, NOP16, NOP2, NPAT, NRROS, NUP62, ORC2, P2RY8, PAFAH1B1, PATZ1, PGRMC2, PI4KB, PIK3CB, PIK3R1, PIK3R4, PIM1, PIP5K1A, PLAGL2, PLD6, PLK1, PNO1, PNP, PNRC2, POGK,
POLR1A, POLR1B, POLR1G, POLR3A, POP1, PPP1R10, PPP1R8, PPP2R2A, PPP2R2D, PPRC1, PRCC, PRDM4, PRMT2IP, PRPF38B, PRPF4, PTPN7, PTPN9, PWP1, QRICH1, RAB8A, RABEP1, RASSF5, RBM23, RCSD1, RESF1,
RFWD3, RHOG, RIOK1, RNF26, RNF4, ROCK2, RRP1, RRP1B, RRP7A, RRS1, RSAD2, SAFB, SART3, SASH3, SETX, SIN3A, SLC20A1, SLC27A2, SLC2A1, SLFN11, SMG8, SON, SRP68, SURF6, SUV39H1,
TAOK1, TAOK3, TARDBP, TBL2, TEX30, TFIP11, TGIF2, TGS1, TNFRSF1A, TNFSF10, TOPBP1, TOR1A, TRIM27, TRMT10C, TSR1, TXLNG, UBL4A, UBTF, UMPS, URB2, USP10, UTP14A, UTP15, UTP23, VKORC1L1,
VPS72, WAC, WAPL, WDR3, WDR43, WDR75, WDR82, WT1, XBP1, YTHDF2, YWHAH, ZBTB24, ZBTB33, ZC3H4, ZDHHC5, ZEB2, ZMYND8, ZNF146, ZNF175, ZNF202, ZNF275, ZNF281, ZNF317, ZNF609, ZNF639

Set: Rational Scalable Strategies Glue GSE142405 2
Study: GSE142405
